LILRA4
Homo sapiens, Harmonizome dataset LINCS L1000 CMAP CRISPR Knockout Consensus Signatures

leukocyte immunoglobulin like receptor A4 (NCBI Entrez Gene Database, 23547)

Link: https://ncbi.nlm.nih.gov/gene/23547
Set type: gene perturbation
Association: gene-gene associations by differential expression of gene A following perturbation of gene B
Measurement: gene expression by L1000 assay

Increased expression (250):
HSPA1A, LCN2, LTF, RNF167, CDKN1A, ATP6V1D, RRAGD, MYBPC1, SERPINB2, CA2, MT1X, S100A9, CSRP1, SPRR3, ISG20, UBE2L6, H2AC6, TRIP6, ATF3, PDZK1IP1, H2BC5, SLPI, PADI2, S100P, MT1G,
IFI27, SAT1, RND3, SSBP2, PI3, KYNU, SOX9, DNAJB1, FOSL2, IRS2, PLAUR, CRISP3, BIK, CRYAB, KLK10, GUCY2C, NRCAM, CLDN7, SCPEP1, NUPR1, KRT23, CXCL8, HSPH1, PNMA2, H2BC12,
PPP1R15A, CHGB, CAST, RHCG, HERC6, EIF5A, TNNT1, AKR1B10, FXYD3, IFIT3, NEBL, SULT1C2, MT1F, BHLHE41, GLUL, ALOX5AP, MT1H, TNFSF13, AKAP12, CLTB, CAPN3, NDRG1, SLC4A4, KLK11, GPRC5A,
JUNB, BLNK, ECM1, ADM, PHLDA2, IKBKE, MT1E, PFKFB3, AGT, ZYX, IFI6, STC2, SERPINB1, IL1RN, ETHE1, BASP1, TRIM29, SORBS2, PRSS23, FIS1, LGALS3BP, F3, MVP, CAPG, S100A14,
H1-2, AREG, GLOD4, SERPINA3, DNAJB2, GADD45A, KCNJ16, SLC6A14, UCHL1, IFIT1, ABAT, ASS1, IGFBP5, IER5, ALOX5, JMJD6, BBOX1, TRIM16, CES1, PFKP, TNIP1, MX1, IFRD1, PCDH9, MT1HL1,
OPTN, S100A7, FOSB, STXBP2, ZC3H12A, COBL, CRNN, LAMC2, GABARAPL1, RELB, IRF9, COG7, IPO13, KRT6A, MUC5AC, TARP, TSPO, TYMP, SIRPA, MAFF, IFIH1, RTN2, DNAJC6, FAXDC2, HSPB8,
ZMAT3, GRB7, S100A8, ISG15, CITED2, RNASE3, HMGCS2, DDR2, WBP2, TCN1, SPINT1, DLK1, SIK1, CRABP1, TST, TNFAIP3, ABLIM1, ZNHIT1, XIC, BAMBI, MAL, KLHL24, PDE4DIP, MID1IP1, IER3,
SP100, GOLM1, MUC5B, KRT7, TIPARP, RAB6B, KRT6B, DNAJC2, MAP7, IGLL1, MINK1, SERPINB8, PSMB9, KRT17, PDE8B, P4HA2, PBXIP1, SGK1, DAXX, HSPA6, BLVRB, VSNL1, CFB, PARP12, TLE4,
NAMPT, RBM34, DEFB1, STAT1, PEG3, IL32, SLC67A1, POLDIP2, SPR, OPHN1, TPD52L1, TSPAN8, ERAP2, GALNT7, SAMD9, PBX3, KLK13, FHIT, TREM1, AHSA1, C1S, HSPB1, KRT15, ATF4, FGF1,
CX3CR1, CXCL13, NCAM1, PEA15, GPR137B, TRIM22, PMAIP1, VGLL4, NCF1C, ANK2, CYB5R1, RIPK2, SPRR2B, RALB, KLK12, SNAP25, FAIM2, SOD2, RIMS3, KLF4, MAP1LC3B, GADD45B, TMPRSS11E, MYB, LAT2

Decreased expression (250):
CXCL14 HS2ST1 DEGS1 TIMP3 ADGRF5 CLEC2B ZNF586 ESR1 LAPTM4B RNASE1 ADH1B THAP12 NAT1 FRZB FABP4 ACSL5 POLE2 MECOM ID1 FASTKD3 SUB1 PBK UGT2B17 TXNDC9 LGR4
NDUFB6 MAD2L1 TFPI SEC23A MDFIC TSPAN13 PTK2 RBM3 PRDX2 SKP2 KIF20A LGALS13 HOPX GIMAP6 MMP1 GNAS ADGRG2 SEPTIN10 BCHE FBXO5 SPRY1 HOXC6 LAMC1 DCPH1 STK10
NETO2 HADHA ATF1 COMMD8 BMI1 GNG10 ANPEP CD40 TMX1 BTBD3 SRP9 GET1 PPA2 FZD6 ANGEL2 INSIG1 ADIPOQ NVL CYP2B6 LYPLA1 RPA3 NUP54 SPC25 CPB1 NID1
FAM3C COL3A1 DDHD2 SLC39A8 CD99 REG3A FAM13A SELENOF MEOX1 RAD51AP1 OIP5 CHRDL1 CD93 PRDX4 NMU IGFBP1 HELLS CD36 FAM120A HAS2 ISOC1 PSMD10 GCG HMGB1 USP1
TMEM106C SELENOP TMED7 PAXIP1 SLC37A4 SOCS5 REG1B COPS4 SLIT2 YEATS4 NELL2 HSPA13 CCNA2 ASF1A TENT4A MPZL2 NPM3 USP7 TEX30 LPCAT1 COQ2 EIF1AY ADGRL4 PTGIS PLEKHF2
ABCD3 SNRPG PFDN4 NELL1 LAMA4 MEOX2 NDC80 LPAR6 RCN2 DMBT1 KIF11 SEC24D PSMA3 CRY1 CD320 MTRR CDC7 FGFR1 SI TSPAN12 MYO5C PSMA6 CASP10 DEPDC1 DCK
DLGAP5 PTPN13 RBPMS ELOVL6 NPTX2 SERPINF1 TNFSF13B E2F8 LSM5 ZCCHC10 ICMT HOXD1 CYP26B1 SLC20A1 TRAPPC4 TOP2A HBB P2RY14 SLAMF7 CCNE2 LRRC40 ANGPT2 SFPQ CCR7 IPO5
THBS1 SIX1 MANEA TMEM14B COMP CYTL1 SUZ12 HLA-DPA1 SMC4 TMEM165 KIF18B KDM5D BARD1 KIF23 PRELID3B AIMP1 TMEM204 PCF11 HOXA10 RHOA MELK RECQL NCKAP1 CDKN3 INPP5A
CLGN MCAM RXRA RBBP8 CREB1 LAMB1 GGH VBP1 KLHL23 RPN2 CTSK ITGBL1 RP2 LEPROTL1 MMP10 HSDL2 KLF10 SHLD2 LBR DYNLL1 PLK4 HEATR3 IMPA2 BNIP3 SLC26A2
ITGB3BP IL27RA FBXO3 VANGL1 GTSE1 PCK1 CNOT7 ZNF329 NEDD4 RNASEH2A GEMIN2 NPEPL1 CDK1 ENPP1 PDGFRA FAM169A SEPTIN2 CNIH4 PHTF2 COL6A2 AGPAT5 FASN C5orf15 CPVL DEK
